# BRD-K88378636_withaferin-a_A549_24_h_0.04_um

Organism: Homo sapiens
Source: Harmonizome dataset LINCS L1000 CMAP Signatures of Differentially Expressed Genes for Small Molecules
Set type: small molecule perturbation
Association: gene-small molecule associations by differential expression of gene following small molecule perturbation
Measurement: gene expression by L1000 assay

Increased expression (125):
- 1060P11.3
- ABHD4 (abhydrolase domain containing 4, N-acyl phospholipase B)
- ACKR3 (atypical chemokine receptor 3)
- ACOT9 (acyl-CoA thioesterase 9)
- AIF1 (allograft inflammatory factor 1)
- AKR1C3 (aldo-keto reductase family 1 member C3)
- ANPEP (alanyl aminopeptidase, membrane)
- ANXA4 (annexin A4)
- ATF3 (activating transcription factor 3)
- BEX4 (brain expressed X-linked 4)
- C1RL (complement C1r subcomponent like)
- CA12 (carbonic anhydrase 12)
- CAMK2N1 (calcium/calmodulin dependent protein kinase II inhibitor 1)
- CAST (calpastatin)
- CAT (catalase)
- CBR3 (carbonyl reductase 3)
- CD36 (CD36 molecule (CD36 blood group))
- CD40 (CD40 molecule)
- CGA (glycoprotein hormones, alpha polypeptide)
- CLU (clusterin)
- CPQ (carboxypeptidase Q)
- CRYAB (crystallin alpha B)
- CXCL14 (C-X-C motif chemokine ligand 14)
- CYFIP1 (cytoplasmic FMR1 interacting protein 1)
- DDX17 (DEAD-box helicase 17)
- DDX60 (DExD/H-box helicase 60)
- DNAJB2 (DnaJ heat shock protein family (Hsp40) member B2)
- DUSP1 (dual specificity phosphatase 1)
- DUSP14 (dual specificity phosphatase 14)
- E2F2 (E2F transcription factor 2)
- ECHDC2 (enoyl-CoA hydratase domain containing 2)
- EFEMP1 (EGF-like fibulin extracellular matrix protein 1)
- EFHD1 (EF-hand domain family member D1)
- EFNA1 (ephrin A1)
- EPB41L3 (erythrocyte membrane protein band 4.1 like 3)
- ERBB2 (erb-b2 receptor tyrosine kinase 2)
- FAM114A1 (family with sequence similarity 114 member A1)
- FDFT1 (farnesyl-diphosphate farnesyltransferase 1)
- FOXO4 (forkhead box O4)
- FXYD3 (FXYD domain containing ion transport regulator 3)
- GABARAPL1 (GABA type A receptor associated protein like 1)
- GAS1 (growth arrest specific 1)
- GBP1 (guanylate binding protein 1)
- GDPD5 (glycerophosphodiester phosphodiesterase domain containing 5)
- GLUL (glutamate-ammonia ligase)
- GPX4 (glutathione peroxidase 4)
- GSDME (gasdermin E)
- HBB (hemoglobin subunit beta)
- HMOX1 (heme oxygenase 1)
- HOXA5 (homeobox A5)
- IFI27 (interferon alpha inducible protein 27)
- IMPA2 (inositol monophosphatase 2)
- KCNJ16 (potassium inwardly rectifying channel subfamily J member 16)
- KLK5 (kallikrein related peptidase 5)
- KRT14 (keratin 14)
- KRT15 (keratin 15)
- KRT17 (keratin 17)
- KRT23 (keratin 23)
- KRT5 (keratin 5)
- LAMA3 (laminin subunit alpha 3)
- LOX (lysyl oxidase)
- MAF (MAF bZIP transcription factor)
- MAP7 (microtubule associated protein 7)
- MAPT (microtubule associated protein tau)
- MATN2 (matrilin 2)
- MFAP5 (microfibril associated protein 5)
- MX2 (MX dynamin like GTPase 2)
- MYO6 (myosin VI)
- NDRG1 (N-myc downstream regulated 1)
- NFIL3 (nuclear factor, interleukin 3 regulated)
- NINJ1 (ninjurin 1)
- NIPSNAP2 (nipsnap homolog 2)
- NPEPL1 (aminopeptidase like 1)
- NREP (neuronal regeneration related protein)
- NUPR1 (nuclear protein 1, transcriptional regulator)
- OBSL1 (obscurin like cytoskeletal adaptor 1)
- PBLD (phenazine biosynthesis like protein domain containing)
- PBXIP1 (PBX homeobox interacting protein 1)
- PDCD4 (programmed cell death 4)
- PDZK1IP1 (PDZK1 interacting protein 1)
- PHYH (phytanoyl-CoA 2-hydroxylase)
- PLEKHB1 (pleckstrin homology domain containing B1)
- PLTP (phospholipid transfer protein)
- PNRC1 (proline rich nuclear receptor coactivator 1)
- PRUNE2 (prune homolog 2 with BCH domain)
- PSMB8 (proteasome 20S subunit beta 8)
- RAB9A (RAB9A, member RAS oncogene family)
- RARRES1 (retinoic acid receptor responder 1)
- RCAN1 (regulator of calcineurin 1)
- RETREG1 (reticulophagy regulator 1)
- RHOB (ras homolog family member B)
- SAT1 (spermidine/spermine N1-acetyltransferase 1)
- SCPEP1 (serine carboxypeptidase 1)
- SDC4 (syndecan 4)
- SELENOP (selenoprotein P)
- SERPINA3 (serpin family A member 3)
- SERPINE1 (serpin family E member 1)
- SFXN3 (sideroflexin 3)
- SH3GLB1 (SH3 domain containing GRB2 like, endophilin B1)
- SOX4 (SRY-box transcription factor 4)
- SPARC (secreted protein acidic and cysteine rich)
- SPATA20 (spermatogenesis associated 20)
- SPTSSA (serine palmitoyltransferase small subunit A)
- ST6GALNAC2 (ST6 N-acetylgalactosaminide alpha-2,6-sialyltransferase 2)
- STAT3 (signal transducer and activator of transcription 3)
- STOM (stomatin)
- STX12 (syntaxin 12)
- STXBP2 (syntaxin binding protein 2)
- SULT1A1 (sulfotransferase family 1A member 1)
- SULT1A2 (sulfotransferase family 1A member 2)
- SYNGR3 (synaptogyrin 3)
- TCEA2 (transcription elongation factor A2)
- TF (transferrin)
- TIMP3 (TIMP metallopeptidase inhibitor 3)
- TMEM165 (transmembrane protein 165)
- TMT1A (thiol methyltransferase 1A)
- TPM2 (tropomyosin 2)
- TRAPPC6A (trafficking protein particle complex subunit 6A)
- TSKU (tsukushi, small leucine rich proteoglycan)
- TXNIP (thioredoxin interacting protein)
- UGDH (UDP-glucose 6-dehydrogenase)
- VAMP8 (vesicle associated membrane protein 8)
- VAT1 (vesicle amine transport 1)
- VWA5A (von Willebrand factor A domain containing 5A)
- YPEL5 (yippee like 5)

Decreased expression (116):
AGR2, AKAP12, ANXA3, ARG1, ARL4C, BHLHE40, BOP1, BPI, CCND1, CCNF, CD44, CD81, CDC25A, CDC6, CEACAM1, CEACAM8, CEMIP, CENPE, CHAC1, CHEK1, CTNNAL1, CXCL1, CXCL12, CXCL8, DBF4,
DDX10, DEFA4, DKK1, DTL, DUSP4, DUSP5, DUSP6, ECT2, EMP1, ENC1, EPHA2, EPHB2, EREG, ETV1, ETV5, FEN1, FOSL1, GDF15, GINS2, GLI2, GRWD1, H1-0, HMGA2, ID1, IER3,
IGFBP4, IRS1, KIF14, KLK11, LDB2, LIF, LTF, MALL, MAPK13, MCM10, MCM3, MCM4, MCM7, MLPH, MRTO4, NAA15, NAV3, NR2F1, NT5E, ODC1, PAK1IP1, PCSK1, PHLDA1, PHLDA2, PLAT,
PMAIP1, POLE2, PRKCH, PRSS3, PTGS2, PTPN12, RAP1GAP, RFC3, RFC5, RGS2, RND3, RRM2, RRP15, RRS1, SHCBP1, SLC20A1, SLC25A32, SLCO1B3, SMURF2, SOX9, SPARCL1, SPRED2, SPRY2, SPRY4, ST3GAL5,
STC1, STEAP1, STX1A, SYT1, TAF1A, TBPL1, TFF3, TFPI2, TIPIN, TMEM158, TNFRSF21, TRIB2, TSPAN8, UGCG, USP1, ZBTB18
